# IKZF2

Organism: Homo sapiens
Source: Harmonizome dataset LINCS L1000 CMAP CRISPR Knockout Consensus Signatures
Set type: gene perturbation
Association: gene-gene associations by differential expression of gene A following perturbation of gene B
Measurement: gene expression by L1000 assay

IKAROS family zinc finger 2 (Helios). This gene encodes a member of the Ikaros family of zinc-finger proteins. Three members of this protein family (Ikaros, Aiolos and Helios) are hematopoietic-specific transcription factors involved in the regulation of lymphocyte development. This protein forms homo- or hetero-dimers with other Ikaros family members, and is thought to function predominantly in early hematopoietic development. Multiple transcript variants encoding different isoforms have been found for this gene, but the biological validity of some variants has not been determined. [provided by RefSeq, Jul 2008] (NCBI Entrez Gene Database, 22807)

Increased expression (249):
BCHE, AKAP12, MAL, STIMATE, SNAP25, ATP6V1D, WT1, CCL20, FRS2, RARRES2, RPS4Y1, HSPB8, C7, HOMER2, ADGRG2, BCAT1, ARID4A, HSPA1A, CNPY3, ABCG2, ADAM10, THSD7A, TGFB3, ASS1, DNM1L,
ST3GAL6, PTGER3, KLF6, IFI27, CD200, AOX1, GYPC, CXADR, LRRFIP1, AMPH, FLRT3, LY86, ACAT2, GNAI1, GPR183, ENPEP, BNC2, DNTT, EDNRB, BEX1, GATA6, CYP3A5, KCNJ8, ZMAT3, ALDH1A2,
SERPINA5, PITPNC1, ADGRL2, CREM, BPHL, TMEM255A, NREP, DEFB1, GPC3, HAL, TGFBR3, PTPRG, LYPD1, NELL2, ELOVL2, CCL4, BHMT2, IL6ST, CX3CR1, RORA, FUT1, SERPINB8, DPYS, CTH, MPDZ,
LGALS13, TMEM230, CITED2, NAV3, POSTN, RLN1, ALDH7A1, SELL, CD53, PIK3CD, MPPED2, MDM2, PDZK1, NQO2, BCL2, AASS, PIPOX, SERPINB9, CDH2, MFSD1, TAX1BP1, MEN1, GNA13, RSL1D1, VSNL1,
TCEAL2, LAT2, DDX11, SNX10, KCNN2, CDH6, MX1, CCK, NOX4, SMPDL3A, EMX2, DHRS2, STMN2, APOC2, ERBB3, EMP2, NSG1, TANK, OLFM1, IKZF1, RHOBTB1, SLC6A1, CDH1, GREB1, TMOD1,
EPB41L3, NAP1L2, ITM2A, MAMLD1, HNMT, GLDC, PSAT1, PHACTR1, AGT, RAB31, GFPT2, INHBE, FLT3, AAMDC, CFI, THBS2, DHTKD1, RMND1, XAF1, MARCHF3, FRY, PIEZO2, TMEFF1, CHGB, DDX3Y,
SAMHD1, TMSB15A, PXDN, MVP, TNFSF4, MRPL18, CES1, PLP1, NVL, AGPS, HP, HSP90AA1, DTNA, EIF1AY, TIGAR, ARHGEF6, ITGA4, COQ8A, LCP2, TIMP4, SALL1, AP1S2, MRPL57, ZNF281, IGFBP5,
MAFB, SERPINB2, CD93, UPB1, TDO2, IER2, CDKN1A, SLC19A2, CLNS1A, HSPD1, UGT2B4, VASH2, NR4A2, YIPF5, RNASET2, BHMT, RBKS, RETREG1, LAIR1, MEIS2, VAMP5, MAPKAPK3, DMTF1, OLFML3, RAB23,
PKNOX2, RAB8B, OPHN1, HNRNPA1, DBT, TAOK3, GSTA4, NID1, IFI44L, NTS, SNX11, RNF128, EXOC5, DOK5, MINDY2, SMARCA1, FGF13, PRRG1, DST, BBOX1, DHRS9, SLIT2, AHNAK, FERRY3, ABCB4,
GAB2, CA14, IDI2-AS1, ADCY1, BAG2, INSR, RPL36AL, LY6D, C14orf132, TMEM100, MYO5A, NCAM1, CTSA, BBS4, ERGIC2, RHCG, TNFRSF10B, RRAD, TTC1, IGF1, SAMD4A, HEATR1, MGP, EPS8

Decreased expression (249):
MAP7, TPSAB1, SOX9, GABRP, KRT5, CPA3, JCHAIN, NTRK2, RNASE1, LTF, BASP1, HMGCS2, NFATC3, SIRT3, FGFR3, OLFM4, MMP7, KRT14, SERPINB5, TM4SF1, DLK1, TPD52, KRT17, PDGFRA, EPB41L4B,
TRIM29, STXBP2, AQP3, MAP3K5, SLC5A6, IFITM1, KLF5, DGKZ, SLC7A5, ID1, COMP, SIK1, TOB1, DACH1, GGT1, ELAPOR1, PERP, CLC, EHF, VTCN1, AGR2, ARNT2, PAPSS1, LY75, SRGN,
S100A8, AREG, STK39, FTH1, LGALS1, SLC26A2, TMEM158, ESRP1, GRIA2, GALNT3, ABCA2, SPINT2, GGTLC1, SCD, LRBA, PMP22, SH3GLB2, LY6E, LPAR1, EPS8L2, SPINK2, NNMT, PIGR, ALCAM, METRN,
TSPO, H2BC5, OAT, TMC5, PIP, TGFB1, PLPP3, KRT15, PTGS2, FST, BHLHE41, CCDC92, MANSC1, CXCL14, EPCAM, KCNN4, MXRA7, SLC39A4, MOK, COL6A2, ACSM3, PLTP, GJA1, HNRNPA0, PTCH1,
EIF5A, DPYSL3, SAT1, TUBA4A, FGFR2, H1-0, IGFBP6, SLC37A4, MACROD1, CLDN3, SYNGR3, S100P, ITGBL1, MYH11, ZNF395, HIRA, RGCC, AMIGO2, ARPP19, JAG2, SLCO4A1, DGAT1, PRG2, RIN2, KAZN,
CEACAM5, DPYSL2, DOCK9, PNPLA6, DYNLL1, MBOAT2, CD320, CIT, SBF1, IDO1, FASN, PRSS8, NOTCH2, UBE2M, POU2AF1, NPM3, CD40, TSPAN5, CSGALNACT1, TLE4, EXPH5, ACP5, TXLNA, CLDN4, FABP4,
LOXL1, GNAS, CDS1, RAB40B, UAP1, ITGA2B, SQLE, KIF13B, GATAD2A, WEE1, PILRB, CPSF1, CLU, BRD1, SDC1, HMCES, AP2A2, ADARB1, CLIC3, FCER1A, SERPINE2, TMEM165, ATP8B1, PLEKHB1, EML3,
NDFIP1, ABCC1, RTN3, IRF6, FBLN2, PTP4A2, EIF2S3, PROM1, PLA2G4A, CHST2, PRKCZ, ELF5, NRGN, AOC1, SGK1, LAMA5, PPP3CA, CEACAM6, APLP2, C1QA, PRSS21, TBL1XR1, RCAN2, DHCR7, KRT19,
LIMCH1, COL2A1, GPSM2, SGSM2, BCR, TPD52L1, ELN, EPHB3, MYB, BCL7B, PKP1, PLPP2, TGFB1I1, DNMT1, ISYNA1, FRAT2, SPINT1, ITGB4, PKP3, DLX5, SERHL2, ACTN4, MMP12, P4HTM, MARCKSL1,
FRZB, MEST, EMP3, SEL1L3, TENT4A, APH1A, TARP, STEAP3, GTPBP1, ARHGEF9, ADAMDEC1, PDE4A, DAB2, PSD3, GAA, APOD, PTK2B, CDK2AP1, CDCA4, TSC22D1, HTRA1, TCF20, ANXA6, HDHD3

Link: https://ncbi.nlm.nih.gov/gene/22807
